# LJP005 MDAMB231 3H-AS-601245-10

Organism: Homo sapiens
Source: Enrichr library LINCS L1000 Chem Pert
Set type: genes differentially expressed after treatment with a drug or compound
Resource: https://clue.io/

Up-regulated or higher (75):
- A2M (alpha-2-macroglobulin)
- ABAT (4-aminobutyrate aminotransferase)
- ACSL3 (acyl-CoA synthetase long chain family member 3)
- ADI1 (acireductone dioxygenase 1)
- ATMIN (ATM interactor)
- C1orf115 (chromosome 1 open reading frame 115)
- C1orf54 (chromosome 1 open reading frame 54)
- CAVIN1 (caveolae associated protein 1)
- CD34 (CD34 molecule)
- CD52 (CD52 molecule)
- CETN2 (centrin 2)
- CHMP4A (charged multivesicular body protein 4A)
- CHN2 (chimerin 2)
- CLEC2B (C-type lectin domain family 2 member B)
- COL1A2 (collagen type I alpha 2 chain)
- COTL1 (coactosin like F-actin binding protein 1)
- CPE (carboxypeptidase E)
- CXADR (CXADR cell adhesion molecule)
- DCHS1 (dachsous cadherin-related 1)
- DCN (decorin)
- DHRS2 (dehydrogenase/reductase 2)
- DLK1 (delta like non-canonical Notch ligand 1)
- DNAJC12 (DnaJ heat shock protein family (Hsp40) member C12)
- EIF5A (eukaryotic translation initiation factor 5A)
- FKBP1B (FKBP prolyl isomerase 1B)
- GAS6 (growth arrest specific 6)
- GPM6A (glycoprotein M6A)
- GPRC5B (G protein-coupled receptor class C group 5 member B)
- GSDMB (gasdermin B)
- H1-0 (H1.0 linker histone)
- HLA-DQA1 (major histocompatibility complex, class II, DQ alpha 1)
- HOPX (HOP homeobox)
- HOXA5 (homeobox A5)
- HS2ST1 (heparan sulfate 2-O-sulfotransferase 1)
- HSP90B1 (heat shock protein 90 beta family member 1)
- IL1B (interleukin 1 beta)
- LIMA1 (LIM domain and actin binding 1)
- LPAR6 (lysophosphatidic acid receptor 6)
- LRRC15 (leucine rich repeat containing 15)
- LYPD1 (LY6/PLAUR domain containing 1)
- MAGEA3 (MAGE family member A3)
- MAGEA6 (MAGE family member A6)
- MAPK1 (mitogen-activated protein kinase 1)
- MT1M (metallothionein 1M)
- MXRA7 (matrix remodeling associated 7)
- NMU (neuromedin U)
- NUPR1 (nuclear protein 1, transcriptional regulator)
- OBSL1 (obscurin like cytoskeletal adaptor 1)
- OSBPL9 (oxysterol binding protein like 9)
- PADI2 (peptidyl arginine deiminase 2)
- PAN2 (poly(A) specific ribonuclease subunit PAN2)
- PDCD4 (programmed cell death 4)
- PKIA (cAMP-dependent protein kinase inhibitor alpha)
- PLS3 (plastin 3)
- PRAME (PRAME nuclear receptor transcriptional regulator)
- PRKACB (protein kinase cAMP-activated catalytic subunit beta)
- PRKCH (protein kinase C eta)
- PTPN11 (protein tyrosine phosphatase non-receptor type 11)
- QPRT (quinolinate phosphoribosyltransferase)
- RBP1 (retinol binding protein 1)
- REEP1 (receptor accessory protein 1)
- SAT1 (spermidine/spermine N1-acetyltransferase 1)
- SEPTIN2 (septin 2)
- SPARC (secreted protein acidic and cysteine rich)
- SST (somatostatin)
- ST6GAL1 (ST6 beta-galactoside alpha-2,6-sialyltransferase 1)
- TGFB1I1 (transforming growth factor beta 1 induced transcript 1)
- THY1 (Thy-1 cell surface antigen)
- TLE2 (TLE family member 2, transcriptional corepressor)
- TMEM106C (transmembrane protein 106C)
- TP53BP1 (tumor protein p53 binding protein 1)
- TSPAN7 (tetraspanin 7)
- TWF1 (twinfilin actin binding protein 1)
- XIST (X inactive specific transcript)
- ZNF91 (zinc finger protein 91)

Down-regulated or lower (126):
ADM, ADO, ADRB2, AFF1, AGR2, AHNAK2, AHR, ARL4C, AURKA, BAG3, BCL10, BHLHE40, BMP4, BTG1, CBR3, CCND1, CCNF, CD24, CDC25A, CDCA4, CDK5R1, CDKN1B, CDKN2A, CEBPB, CHSY1,
CLU, CNOT4, CRABP1, CST3, CXCL8, CYP1B1, DDIT4, DDX3Y, DKK1, DNAJB1, DUSP4, DUSP5, DUSP6, E2F2, EEF1D, EIF5, EIF5A, FABP5, FASTKD5, FOSL1, FOXC1, FOXD1, FOXJ3, FOXO3, GDF15,
GRWD1, GSPT2, HES1, HMGA2, ID1, IER2, IGF2BP3, INSIG1, IRS2, ISG20, ISG20L2, JAG1, JUN, JUNB, KLF4, KYNU, MAFF, MAT2A, MCL1, MID1IP1, MLPH, MRPS30, MT2A, MYC, NAV3,
NET1, NFIL3, NFKBIA, NOP16, NOTCH2, NUP62, NXT1, OSR2, PFKFB3, PHLDA1, POLR3G, POP7, PTGER4, PTPRO, RBM15, RPL38, RPLP2, RPP38, RPS11, S100A12, SCGB2A1, SERPINB5, SERTAD2, SIK1, SLC19A2,
SMAD7, SNAI2, SNRK, SNRPE, SNX11, SORL1, SPRY2, SUV39H1, SYBU, TACC2, TACSTD2, TBP, TCN1, TENT5A, TFAP2C, TFF3, THBS1, TIPARP, TXN, WDR43, WEE1, XBP1, YTHDF1, ZFAND5, ZFP36L1,
ZFP36L2
